BRD-K01436366_XMD-1150_HME1_3_h_3.33_um
Homo sapiens, Harmonizome dataset LINCS L1000 CMAP Signatures of Differentially Expressed Genes for Small Molecules

Set type: small molecule perturbation
Association: gene-small molecule associations by differential expression of gene following small molecule perturbation
Measurement: gene expression by L1000 assay

Increased expression (51):
ATF5, SIK1, CHI3L1, 1060P11.3, SOBP, ITPRID2, DNAJB1, ZMAT3, EFNB2, ATP1B1, LIF, SLC19A2, RUBCNL, MGP, SSBP2, ADH1B, GEM, H2BC21, SLC25A4, INSIG1, NR4A1, CD14, FUCA1, KLF10, BTG2,
IFI27, ATP6V0E2, TMEM259, IER5, NEAT1, GPNMB, DUSP2, GSTT1, LGMN, AK1, CDKN1A, IFI6, TFRC, EGR3, GADD45B, TXNIP, NFATC3, BHLHE40, ICAM1, IFI44L, FOSB, LPL, EGR1, HSPA6, CEMIP2,
LEF1

Decreased expression (49):
GTPBP8, CCNE2, RNF144A, RNASE2, DKK1, VANGL1, ZBTB20, TFF1, KRAS, BEX1, DDX10, NDN, PPP1R16B, DUSP3, CRISP3, AKT3, TEX10, LXN, PLAC8, SQOR, TNS3, TSPYL5, ELANE, TARP, SMAD3,
FGF13, CD40, SYNGR1, CBR3, STC1, KRT13, S100A12, ANPEP, RDX, MARCKS, TCEAL9, ITM2C, S100P, ADGRG2, CSTA, KRT5, MPO, CDH3, NETO2, CA12, GABPB1, PLEKHA5, TACSTD2, EMX2
